alsterpaullone-7056
Homo sapiens, Harmonizome dataset CMAP Signatures of Differentially Expressed Genes for Small Molecules

Set type: small molecule perturbation
Association: gene-small molecule associations by differential expression of gene following small molecule perturbation
Measurement: gene expression by microarray

Increased expression (98):
CCDC71, SFPQ, IL1R2, ABCF2, B9D1, SCG5, MOBP, ARPC4, HBS1L, CAPN5, ATG13, APP, HOXA9, SEMA4G, HOXA10, BTBD18, HMGB3P1, PRLH, LEFTY1, MYLK, SNAPC5, TRIM29, FBXW10B, TMEM183A, MAPKAPK2,
TNFAIP3, AP5Z1, KCNAB1, SPN, SELPLG, HOXB2, GFER, POM121, ACTC1, GTPBP4, PHKG2, COL5A1, TAF9B, H2AC14, BCCIP, CTTN, HMGA2, ESR1, IDI2-AS1, NADK, EPHB2, PDLIM7, GNAQ, SLC30A5, ERN2,
LY96, PNPLA4, SPATS2L, KCNMA1, BAZ2A, UBE2I, SUGP1, SULT2B1, BCL2L1, SCD, QTRT1, IFNA1, RPL14, FADS3, CLDN14, NCS1, H3C2, MAP3K12, KRT6B, RFPL3S, MILR1, ZFP36L1, UBE2D4, MYO1D, KRT86,
COL21A1, EXTL3, CDK10, MIA, ECE1, WDTC1, CHPF, TIPARP, GCM1, CCDC85B, SYNJ2, ASPH, NGDN, EPS8L1, DIDO1, ARHGDIA, PDZK1, PRDM2, CCN3, HOXA11, LOC157562, FCMR, GAMT

Decreased expression (100):
- RNF121 (ring finger protein 121)
- FADD (Fas associated via death domain)
- KDM3A (lysine demethylase 3A)
- DOLPP1 (dolichyldiphosphatase 1)
- RIOX1 (ribosomal oxygenase 1)
- LEMD3 (LEM domain containing 3)
- FRAT2 (FRAT regulator of Wnt signaling pathway 2)
- FOXD1 (forkhead box D1)
- DUSP11 (dual specificity phosphatase 11)
- ARMC7 (armadillo repeat containing 7)
- MACIR (macrophage immunometabolism regulator)
- SCAF8 (SR-related CTD associated factor 8)
- ZCCHC2 (zinc finger CCHC-type containing 2)
- IMP3 (IMP U3 small nucleolar ribonucleoprotein 3)
- TRIM32 (tripartite motif containing 32)
- CASP3 (caspase 3)
- ADRB2 (adrenoceptor beta 2)
- CDKN2AIP (CDKN2A interacting protein)
- ZC3H4 (zinc finger CCCH-type containing 4)
- ZNF322P1 (zinc finger protein 322 pseudogene 1)
- IFRD1 (interferon related developmental regulator 1)
- ZCCHC10 (zinc finger CCHC-type containing 10)
- GSPT2 (G1 to S phase transition 2)
- XKR8 (XK related 8)
- NCK1 (NCK adaptor protein 1)
- CCNE2 (cyclin E2)
- ARID5B (AT-rich interaction domain 5B)
- DUSP5 (dual specificity phosphatase 5)
- PLEKHF2 (pleckstrin homology and FYVE domain containing 2)
- GTF2B (general transcription factor IIB)
- LMNB1 (lamin B1)
- RBM22 (RNA binding motif protein 22)
- RPP38 (ribonuclease P/MRP subunit p38)
- FZD2 (frizzled class receptor 2)
- CDK7 (cyclin dependent kinase 7)
- VCPKMT (valosin containing protein lysine methyltransferase)
- CLPX (caseinolytic mitochondrial matrix peptidase chaperone subunit X)
- GUSBP3 (GUSB pseudogene 3)
- BTG1 (BTG anti-proliferation factor 1)
- CCN2 (cellular communication network factor 2)
- TBCCD1 (TBCC domain containing 1)
- TENT5A (terminal nucleotidyltransferase 5A)
- PHACTR4 (phosphatase and actin regulator 4)
- ORC2 (origin recognition complex subunit 2)
- DNAAF2 (dynein axonemal assembly factor 2)
- PFKFB3 (6-phosphofructo-2-kinase/fructose-2,6-biphosphatase 3)
- LPAR6 (lysophosphatidic acid receptor 6)
- BYSL (bystin like)
- KBTBD2 (kelch repeat and BTB domain containing 2)
- HILPDA (hypoxia inducible lipid droplet associated)
- EIF2AK3 (eukaryotic translation initiation factor 2 alpha kinase 3)
- SCO2 (synthesis of cytochrome C oxidase 2)
- SYBU (syntabulin)
- ZNF468 (zinc finger protein 468)
- HAUS3 (HAUS augmin like complex subunit 3)
- RBM7 (RNA binding motif protein 7)
- ZBED5 (zinc finger BED-type containing 5)
- SLC38A2 (solute carrier family 38 member 2)
- DPF2 (double PHD fingers 2)
- MGA (MAX dimerization protein MGA)
- INAVA (innate immunity activator)
- POLD3 (DNA polymerase delta 3, accessory subunit)
- RNF139 (ring finger protein 139)
- TBPL1 (TATA-box binding protein like 1)
- HIRA (histone cell cycle regulator)
- ING3 (inhibitor of growth family member 3)
- SIRT1 (sirtuin 1)
- LIPT1 (lipoyltransferase 1)
- FBXL14 (F-box and leucine rich repeat protein 14)
- FBXO34 (F-box protein 34)
- ZNF443 (zinc finger protein 443)
- HSPBAP1 (HSPB1 associated protein 1)
- TAF5 (TATA-box binding protein associated factor 5)
- HOXC6 (homeobox C6)
- CSTF1 (cleavage stimulation factor subunit 1)
- TRIM68 (tripartite motif containing 68)
- TTC17 (tetratricopeptide repeat domain 17)
- TOB1 (transducer of ERBB2, 1)
- SLC61A1 (solute carrier family 61 member 1)
- GPR87 (G protein-coupled receptor 87)
- URB2 (URB2 ribosome biogenesis homolog)
- RNF113A (ring finger protein 113A)
- PMM2 (phosphomannomutase 2)
- RANBP6 (RAN binding protein 6)
- SPECC1L (sperm antigen with calponin homology and coiled-coil domains 1 like)
- NSUN3 (NOP2/Sun RNA methyltransferase 3)
- GEMIN4 (gem nuclear organelle associated protein 4)
- ARL4A (ARF like GTPase 4A)
- HERPUD1 (homocysteine inducible ER protein with ubiquitin like domain 1)
- TWIST1 (twist family bHLH transcription factor 1)
- ALKBH1 (alkB homolog 1, histone H2A dioxygenase)
- KMT5B (lysine methyltransferase 5B)
- DTL (denticleless E3 ubiquitin protein ligase adapter)
- MED17 (mediator complex subunit 17)
- ETAA1 (ETAA1 activator of ATR kinase)
- WDR5B (WD repeat domain 5B)
- E2F6 (E2F transcription factor 6)
- TMEM186 (transmembrane protein 186)
- DYNC1LI1 (dynein cytoplasmic 1 light intermediate chain 1)
- MORC3 (MORC family CW-type zinc finger 3)
